CPC014 MCF7 6H-e3380-10.0
Homo sapiens, Enrichr library LINCS L1000 Chem Pert

Set type: genes differentially expressed after treatment with a drug or compound
Resource: https://clue.io/

Up-regulated or higher (32):
ADAM12, AKR1B1, ALDH7A1, ALPG, ARHGAP19, ARHGAP33, AVEN, CAPG, CAPN10, COL2A1, CYP2A7, EN1, ENDOU, ETV2, FER, FEV, GZMK, ITIH4, KDM3A, LIG3, MAB21L1, MCTP1, MFNG, MYO1F, NFIB,
NOVA2, PRL, RAB3GAP2, SH3BP5, SYK, TANK, VIPAS39

Down-regulated or lower (48):
CENPC, HOXD10, PTK2B, SMNDC1, FBXO11, USP14, CRYBB1, HSPH1, SPAG7, GNPDA1, STAT5B, CCDC40, DDO, C3, ZNF586, ATP5MG, CHIC2, ALPK3, DICER1, GPR161, CCDC33, RFC2, PSMD2, DCP1A, ALDOC,
TMCO1, ASMT, ANKMY1, EML4, CASKIN2, NRAS, ACAA1, BATF, IGHM, ATP2C1, TFDP1, CTSD, DSG2, HFE, MPC2, KXD1, FBRS, UTP25, AGK, KIF14, SLC19A4P, NUSAP1, MNAT1
